Gene list: Rimonabant_NCI-H2122
Species: Homo sapiens
Database: Harmonizome dataset Tahoe Therapeutics Tahoe 100M Perturbation Atlas
Description: Rimonabant perturbation in NCI-H2122 cell line (Tahoe Therapeutics)
Set type: drug perturbation
Association: gene-drug perturbation associations by differential expression of gene following drug perturbation
Measurement: gene expression by RNA-seq

Increased expression (100):
- HSP90AA1 (heat shock protein 90 alpha family class A member 1)
- LAMC2 (laminin subunit gamma 2)
- PDE4D (phosphodiesterase 4D)
- CMIP (c-Maf inducing protein)
- PDE10A (phosphodiesterase 10A)
- PRKG1 (protein kinase cGMP-dependent 1)
- GBE1 (1,4-alpha-glucan branching enzyme 1)
- MT2A (metallothionein 2A)
- IGF2 (insulin like growth factor 2)
- EGFR (epidermal growth factor receptor)
- MACF1 (microtubule actin crosslinking factor 1)
- ZEB1 (zinc finger E-box binding homeobox 1)
- CD55 (CD55 molecule (Cromer blood group))
- NDRG1 (N-myc downstream regulated 1)
- MCL1 (MCL1 apoptosis regulator, BCL2 family member)
- ZBTB20 (zinc finger and BTB domain containing 20)
- SPTBN1 (spectrin beta, non-erythrocytic 1)
- DST (dystonin)
- SMURF1 (SMAD specific E3 ubiquitin protein ligase 1)
- SLC7A2 (solute carrier family 7 member 2)
- SETX (senataxin)
- TXNRD1 (thioredoxin reductase 1)
- AK1 (adenylate kinase 1)
- STAU2 (staufen double-stranded RNA binding protein 2)
- EFNA5 (ephrin A5)
- AGO3 (argonaute RISC catalytic component 3)
- KIF5B (kinesin family member 5B)
- ANKRD17 (ankyrin repeat domain 17)
- FNDC3B (fibronectin type III domain containing 3B)
- NKD1 (NKD inhibitor of Wnt signaling pathway 1)
- DDX1 (DEAD-box helicase 1)
- RNF213 (ring finger protein 213)
- HSP90AB1 (heat shock protein 90 alpha family class B member 1)
- DUSP16 (dual specificity phosphatase 16)
- SVIL (supervillin)
- KLF6 (KLF transcription factor 6)
- MEST (mesoderm specific transcript)
- PLEC (plectin)
- RERE (arginine-glutamic acid dipeptide repeats)
- DNAJC5 (DnaJ heat shock protein family (Hsp40) member C5)
- R3HDM2 (R3H domain containing 2)
- SLC7A11 (solute carrier family 7 member 11)
- SRGAP1 (SLIT-ROBO Rho GTPase activating protein 1)
- CAPN2 (calpain 2)
- C3 (complement C3)
- FLNB (filamin B)
- GOLGB1 (golgin B1)
- RAD51B (RAD51 paralog B)
- IMMP2L (inner mitochondrial membrane peptidase subunit 2)
- LAMA4 (laminin subunit alpha 4)
- SON (SON DNA and RNA binding protein)
- FBXO11 (F-box protein 11)
- NF1 (neurofibromin 1)
- CDK19 (cyclin dependent kinase 19)
- SLC16A3 (solute carrier family 16 member 3)
- MMAB (metabolism of cobalamin associated B)
- TEAD1 (TEA domain transcription factor 1)
- RBM47 (RNA binding motif protein 47)
- PDPK1 (3-phosphoinositide dependent protein kinase 1)
- JMJD1C (jumonji domain containing 1C)
- RAB10 (RAB10, member RAS oncogene family)
- ZFC3H1 (zinc finger C3H1-type containing)
- EEF2 (eukaryotic translation elongation factor 2)
- HNRNPA2B1 (heterogeneous nuclear ribonucleoprotein A2/B1)
- CD2AP (CD2 associated protein)
- DSCAM (DS cell adhesion molecule)
- TMCC3 (transmembrane and coiled-coil domain family 3)
- PACSIN2 (protein kinase C and casein kinase substrate in neurons 2)
- NBAS (NBAS subunit of NRZ tethering complex)
- EXT1 (exostosin glycosyltransferase 1)
- DCUN1D3 (defective in cullin neddylation 1 domain containing 3)
- KCNMA1 (potassium calcium-activated channel subfamily M alpha 1)
- SPTAN1 (spectrin alpha, non-erythrocytic 1)
- PCM1 (pericentriolar material 1)
- GALNT2 (polypeptide N-acetylgalactosaminyltransferase 2)
- FBF1 (Fas binding factor 1)
- RALGPS2 (Ral GEF with PH domain and SH3 binding motif 2)
- PDLIM5 (PDZ and LIM domain 5)
- CFLAR (CASP8 and FADD like apoptosis regulator)
- MCTP1 (multiple C2 and transmembrane domain containing 1)
- PHF14 (PHD finger protein 14)
- DLG1 (discs large MAGUK scaffold protein 1)
- TUSC3 (tumor suppressor candidate 3)
- AHNAK (AHNAK nucleoprotein)
- CYRIB (CYFIP related Rac1 interactor B)
- TBC1D8 (TBC1 domain family member 8)
- SRSF11 (serine and arginine rich splicing factor 11)
- SERPINA1 (serpin family A member 1)
- GOLGA4 (golgin A4)
- ZFHX3 (zinc finger homeobox 3)
- CADM2 (cell adhesion molecule 2)
- ARHGAP21 (Rho GTPase activating protein 21)
- PDE7A (phosphodiesterase 7A)
- AEBP2 (AE binding protein 2)
- FAM13A (family with sequence similarity 13 member A)
- NPLOC4 (NPL4 homolog, ubiquitin recognition factor)
- EIF1 (eukaryotic translation initiation factor 1)
- RPL8 (ribosomal protein L8)
- CEACAM5 (CEA cell adhesion molecule 5)
- NIPBL (NIPBL cohesin loading factor)

Decreased expression (100):
IFIT2 HSP90B1 GAPDH VIM NCOA3 FTL MGAT5 GRB10 IFIT3 ERRFI1 KMT2E GPRC5A ZC3HAV1 PDIA3 KMT2C RPL23 ANXA1 CYP1B1 YWHAZ PTMA RAB1A P4HB ATP2B1 IFIH1 PHF21A
CSNK1A1 ARIH1 MYO1E ACBD3 MKLN1 KDM5B ATOSA AP3B1 UBR5 BZW1 CUL3 OASL PELI1 UBA6 EPS8 KTN1 ANXA2 BTG1 PRRC2C ZMYM2 CANX PGK1 RPS6KA3 KPNB1 YBX3
FTH1 MAP3K20 IWS1 MYO10 CCDC6 TMEM123 CUL1 ATXN1 PLEKHA1 HERC4 SCD MDM2 SNX9 MYO5B MAGI2 PABPC1 DNAJC1 NBEAL1 P4HA1 EPSTI1 SLMAP RAD23B SQSTM1 TMSB10 H3-3B
PAN3 CTNNA1 SRPK2 NFAT5 SPAG9 LAMB1 CLTC HMGA1 SLC38A1 HLA-B S100A9 TAX1BP1 HOOK2 CHD1 RHEB RUNX1 MAP1LC3B BLTP1 NPEPPS VAPA FNDC3A HUWE1 FBXL20 CALD1 ATP11B
